# A549 MEPREDNISONE 100NM 24H

Organism: Homo sapiens
Source: Enrichr library Sciplex Drug Perturbation Signatures 2025
Set type: genes differentially expressed after treatment with a drug or compound
Resource: https://jaspar.elixir.no/

Up-regulated or higher (499):
ABCG2, ABR, ABTB3, ACBD6, ACSL3, ACTG1, ACTN1, ACTN4, ADCY8, ADNP, ADPGK, AHCTF1, AHNAK2, AKAP12, AKR1E2, ALDH1A1, ALDH3A2, ANKFY1, ANKMY1, ANKRD27, ANKRD33B, ANKRD44, ANP32A, ANP32B, ANXA1,
ANXA2, AOPEP, AP2S1, APBB2, AQR, ARHGAP11B, ARHGAP21, ARHGEF12, ARID4A, ARID4B, ARL6IP1, ARMC8, ASAP1, ASH1L, ASPH, ATAD2, ATAD5, ATG4B, ATP5F1A, ATRX, ATXN7, AVEN, AXL, B4GALT4, B4GALT5,
BAZ1A, BCAR3, BCL2L1, BMPR1A, BRCA1, BRI3BP, BZW1, CALM1, CAMK2G, CAMKK1, CAMKMT, CASK, CASP8AP2, CAVIN1, CBX5, CCDC57, CCND1, CCNF, CD320, CD44, CD81, CDIN1, CDKL5, CEBPZ, CELF1,
CELSR1, CENPE, CENPI, CENPK, CENPP, CEP135, CEP192, CERS6, CGGBP1, CHMP2B, CHN1, CLASP2, CLNS1A, CMIP, CNKSR3, CNTLN, COA1, COPA, COPE, CORO1B, CPNE4, CPSF2, CRIM1, CRLF3, CTCF,
CTNNB1, CYP4F3, DEK, DENR, DFFA, DHX57, DIAPH1, DIS3L, DKC1, DLG1, DLG5, DMXL2, DNA2, DNM2, DOCK7, DPY19L1, DST, DTNB, DTX2, EDEM2, EEA1, EFL1, EFNA5, EFTUD2, EGLN1,
EIF2S1, EIF3H, EIF4G1, EIF5AL1, EIF6, EMP2, ENAH, ENO1, EPS15L1, ERC1, ERCC1, EXOC6, EYA4, FAF1, FANCC, FARSB, FAU, FBXL20, FBXO3, FDPS, FEZ2, FLNA, FLNB, FNBP1L, FOXK1,
FOXM1, FOXO1, FTL, FYB1, GALNT10, GALNT2, GAPDH, GCFC2, GCLC, GDNF, GGA2, GLIS3, GNA12, GNB1, GPATCH8, GPC1, GPHN, GPR39, GPS2, GSK3B, GSR, GTF3C2, GULP1, H2AX, H2AZ1,
HACD3, HDAC8, HECTD1, HECW1, HERC2, HNF1A, HNRNPR, HNRNPU, HNRNPUL1, HPCAL1, HRNR, HS6ST1, HSP90AA1, HSP90AB1, ICE2, IFT52, IGF1R, IKBKB, IL13RA1, ILKAP, IPMK, IPO11, IQSEC2, ITPA, JMJD1C,
JPT1, KARS1, KATNBL1, KIF11, KIF18B, KIF21A, KIF3C, KIF5B, KMT2A, KPNA3, KPNB1, KRIT1, KRT18, KRT7, KRT8, KRT81, LATS1, LBR, LDAH, LDHB, LGR4, LMNA, LMO7, LPCAT3, LRIF1,
LRP8, MACROH2A1, MAML2, MAP2K1, MAP3K11, MAP3K14, MAP3K5, MAP7, MAPK14, MAVS, MBNL1, MCM8, MCMBP, MED13, MED13L, MEIS2, METTL16, MGST1, MICAL3, MINK1, MLLT6, MPG, MRC2, MRTFA, MTBP,
MYBL2, MYCBP2, MYO1E, MYRF, MZT2B, NAA25, NAP1L4, NARS1, NASP, NAV1, NCOA3, NEDD4L, NEK9, NF2, NFIA, NIPSNAP1, NOL9, NOP56, NPEPPS, NRCAM, NRP1, NTRK3, NUAK1, NUDC, NUDT19,
NUP153, NUP155, NUP62, NUP98, OSGIN2, P3H2, PACSIN2, PAFAH1B1, PAPOLG, PARD3, PARK7, PAWR, PBX1, PCDH9, PCM1, PCNX2, PCYOX1, PDE4B, PDE7A, PDPR, PFN1, PHF12, PILRB, PLCE1, PLD5,
PLEKHA5, PLEKHA7, PLXNB2, PNPT1, POLA2, POLK, POLR2L, PON2, PPIA, PPIG, PPM1B, PPM1G, PPP1R12A, PPP1R21, PPP2R1A, PPP2R5C, PPP3CA, PPP6R2, PRC1, PRDM5, PRDX5, PRIM2, PRKAG2, PRKCA, PRKD2,
PRKDC, PRMT3, PROSER2, PRR11, PSD3, PSMA1, PSMF1, PTCD3, PTGES2, PTGES3, PTK2, PTPN14, PTPRG, PTRH2, RAB10, RAB35, RAD23A, RAD51B, RAPGEF1, RBPMS, RCOR1, RFC2, RHBDD3, RHOBTB3, RICTOR,
RNF115, RNF34, RNGTT, RNPS1, RPL19, RPL37A, RPL5, RPL8, RPLP1, RPS27L, RPS29, RPS6KA3, RPS6KA5, RPS6KB1, RPSA, RRBP1, RSL1D1, RTN4, RTTN, RYBP, S100A10, S100A4, SAMD4B, SDHA, SEMA3C,
SENP2, SENP5, SERGEF, SERTAD2, SET, SETD5, SFRP1, SH2D4A, SHKBP1, SIPA1L3, SIRT3, SLC22A3, SLC25A12, SLC35D2, SLC35F3, SLC38A6, SLC41A2, SLC44A5, SLC6A6, SLC7A11, SLC7A5, SLF2, SMG6, SMURF1, SMYD3,
SNRPA1, SNX13, SNX6, SOCS6, SPAG1, SPATS2L, SPICE1, SPTLC2, SRGAP2, SRPK2, SSH2, SSR2, STIP1, STK39, STK4, STT3B, STXBP1, SUGP2, SULT2B1, SUMO2, TAF15, TAF1B, TALDO1, TBC1D15, TBK1,
TCERG1, TENT4B, TET1, TFAP2A, TFDP2, THADA, THRAP3, TKT, TLE1, TMPO, TNS3, TOB1, TOMM20, TOP2A, TPD52, TPI1, TRIM28, TRMT1L, TRPM7, TSC22D2, TSPAN15, TTC7A, TTLL10, TUBA1B, TXN2,
UBAP2, UBASH3B, UBB, UBE2D3, UBE4B, UBL4A, UBR5, UBTD2, UCK2, UGGT1, ULK2, UQCC1, USP25, USP3, USP47, USPL1, VAC14, VAV2, VDAC1, VDAC2, VEZT, VGLL4, VIM, VPS13C, WDR11,
WDR12, WDR35, WDR44, WDR45, WDR7, WWTR1, XRCC2, XRCC5, YWHAB, YWHAE, YY1, YY1AP1, ZBTB38, ZMIZ1, ZMYND11, ZNF367, ZNF573, ZNF609, ZNF644, ZNF782, ZRANB3, ZSWIM5, ZSWIM6, ZSWIM9

Down-regulated or lower (500):
ABCC2, ABCC3, ABI1, ACBD3, ACER3, ACVR1, ADAM17, AFF4, AGO2, AGR2, AHCYL2, AHNAK, AK3, AKAP10, AKR1B10, AKR1C1, AKT3, ALDH3A1, AMFR, ANK3, ANKIB1, ANKRD17, ANKS1B, ANXA4, APP,
ARHGAP10, ARHGAP12, ARHGAP18, ARHGAP26, ARHGAP5, ARHGEF28, ARID2, ARL15, ARL8B, ARMH3, ARPP19, ASXL1, ASXL2, ATE1, ATP1B1, ATP2B1, ATP9A, ATRN, BAZ2B, BCAS3, BCL11B, BEND7, BICD1, BIRC6, BMPR1B,
BRAF, BTBD9, CA12, CABLES1, CACNA1D, CACNG8, CALD1, CALR, CALU, CAMSAP2, CANX, CASC3, CCDC88A, CCDC91, CCDC92, CD151, CD55, CD59, CD63, CDC25B, CDC42BPA, CDC73, CDK13, CEACAM6, CENPF,
CEP112, CEP20, CHKA, CHORDC1, CHPT1, CKAP4, CKAP5, CLIP1, CLIP2, CLTA, CNNM2, CNTN1, COL18A1, COL4A3, COL4A6, COL5A2, COMMD1, CORO2A, CP, CPEB2, CREBBP, CSNK1G1, CTNND1, CTSD, CTTN,
CTTNBP2NL, CYFIP1, CYP20A1, CYP2S1, DCAF10, DCAF7, DCBLD2, DCLRE1C, DDX46, DENND5B, DGKD, DICER1, DIP2B, DNAJA3, DNASE1, DOCK1, DSG2, DSTN, DYM, DYRK1A, ECI1, EHBP1, EIF3M, EIF4G2, ELF2,
ELL2, EML4, ENSA, EPHX1, ERC2, ERP29, ERRFI1, ESYT2, ETNK1, EXOC6B, EXTL3, FAM107B, FAM193B, FAM3A, FBXL17, FBXW11, FGD6, FHIT, FHL2, FILIP1, FKBP10, FMNL2, FN1, FNDC3B, FOSL2,
FOXO3, FRMD3, FSTL4, GCLM, GDF15, GFPT1, GGNBP2, GIGYF2, GLG1, GLTP, GMDS, GNB5, GNPDA1, GOLM1, GPBP1L1, GPCPD1, GPRC5A, GPX2, GRAMD1B, GRB14, GTF2IRD1, HACD2, HDGF, HDLBP, HELLS,
HERC1, HIF1A, HIP1, HIPK3, HM13, HP1BP3, HS2ST1, HSPA9, HUWE1, IBTK, IER5L, IGFBP3, IGFBP4, ILF3, INSR, IQGAP1, IRS2, ITFG2, ITGA3, ITGAV, ITGB1, ITGB5, JADE1, KAT6B, KDM1A,
KDM2A, KDM2B, KIAA0586, KIAA1958, KIF3B, KLF13, KYNU, LACTB2, LARP4, LINGO2, LIPH, LLGL2, LMAN2, LOC112694756, LPGAT1, LPP, LRMDA, LRP10, LRP6, LRRFIP2, LRRK1, LUC7L, LURAP1L, MACROD2, MAP3K2,
MAP3K20, MAP4, MAP4K4, MAPKAP1, MAST4, MCFD2, MCM3, MDM2, MEGF8, MELTF, MFF, MGLL, MKLN1, MLLT3, MLPH, MMD, MPRIP, MPV17, MRPL13, MTHFD1L, MTUS1, MUC5B, MVP, MYADM, MYDGF,
MYO18A, MYO1D, MYO5A, MYO9A, NAA35, NANS, NBDY, NBEAL1, NCOA7, NCOR1, NDUFS5, NF1, NFAT5, NFE2L2, NHSL1, NINL, NPTN, NQO1, NR4A1, NR4A2, NRG1, NRP2, NSUN6, NUCB1, NUCKS1,
NUDCD3, OPHN1, OSBPL10, OSBPL9, P3H4, P4HB, PACS1, PAN3, PAPPA, PAQR5, PARD3B, PARP4, PATJ, PCCA, PDE1C, PDE3A, PDE4D, PDE8A, PDXK, PERP, PGM2L1, PHGDH, PHYKPL, PIF1, PKM,
PLEKHG2, PLIN4, PLPP1, POFUT3, PPP1R9A, PPP4R3A, PRAG1, PRKCSH, PRNP, PRPF3, PRRC2B, PRRC2C, PTBP3, PTGS2, PTPN12, PTPRF, PTPRK, PVR, PXDN, R3HDM2, RAB1A, RAB27B, RAB31, RAB3GAP2, RAB7A,
RABL6, RALGAPA2, RALGAPB, RANBP2, RAP1GAP2, RAPH1, RARRES1, RB1, RBFOX3, RBM39, RBM5, RBM6, RBMS2, RCC1, RERE, RFX1, RFX3, RFX7, RHPN2, RIOK3, RNF13, RNF145, ROCK1, ROCK2, RPH3AL,
RPL4, RPLP0, RPS11, RPS14, RPS16, RPS19, RPS21, RPS27, RPS5, RPS7, RRP12, RSRC1, RUNX1, S100A6, SAFB2, SARAF, SBF2, SBNO1, SCAF11, SCD, SDC1, SEC24D, SECISBP2L, SEL1L, SEPTIN6,
SERF2, SERINC5, SERPINE1, SETBP1, SGMS1, SH3PXD2A, SHANK2, SHLD1, SINHCAF, SLC12A2, SLC16A5, SLC20A1, SLC23A1, SLC2A3, SLC30A5, SLC38A1, SLC3A2, SLTM, SMAD2, SMAD3, SMC4, SMG7, SMOC1, SMURF2, SNW1,
SPAG9, SPG11, SPINT2, SPSB1, SQSTM1, SREK1, SRFBP1, SSR1, ST6GAL2, STRN3, STX3, STX8, STXBP5, SUMF1, SUPT6H, SUZ12, SVIL, SYAP1, SYT1, TACC2, TANC2, TBC1D8, TBL1X, TCF12, TCF20,
TENT2, TFCP2, TFF1, TFPI, TFPI2, TGFBR2, TGOLN2, THOC2, THRB, THSD4, THSD7A, TLN1, TM4SF1, TM4SF20, TM4SF4, TMC7, TMCC1, TMED10, TMEM117, TMEM41A, TMEM41B, TNFRSF10B, TNFSF15, TNKS, TNRC18,
TNRC6B, TOP6BL, TP53, TRAF3, TRAM1, TRIM24, TSPAN14, TTC28, TTC3, TTC39B, TTF1, TXNDC12, UACA, UBA52, UBAP2L, UBN2, UBR2, UNC13B, UNK, USP32, USP34, VAV3, VMP1, VPS13A, VPS35,
VPS41, VRK1, WAC, WRN, WTAP, WWOX, XIAP, XPNPEP3, XPO1, YBX3, YME1L1, YWHAG, YWHAQ, ZBTB20, ZC3H18, ZCCHC7, ZMYM2, ZMYM4, ZNF280D, ZNF326, ZNF331, ZNF407, ZNF638, ZNF655, ZYG11B
